Organism: Homo sapiens
Source: BioGRID ORCS
Library: TKO (Toronto Knockout) v1 (CRISPRn, knockout, Cas9)
Format: Pool, negative selection
Genes scored: 1049
Analysis: MaGeCK
Hit criterion: Score.3 (FDR) < 0.05
Study: Seneviratne AK (2019), PMID 30930145

Hits (147):
- SLC25A1 (solute carrier family 25 member 1): MaGeCK Score 4.39e-09
- COX10 (cytochrome c oxidase assembly factor heme A:farnesyltransferase COX10): MaGeCK Score 1.57e-08
- SARS2 (seryl-tRNA synthetase 2, mitochondrial): MaGeCK Score 2.61e-08
- PPWD1 (peptidylprolyl isomerase domain and WD repeat containing 1): MaGeCK Score 6.74e-08
- DHODH (dihydroorotate dehydrogenase (quinone)): MaGeCK Score 9.55e-08
- CCT7 (chaperonin containing TCP1 subunit 7): MaGeCK Score 1.19e-07
- SHMT2 (serine hydroxymethyltransferase 2): MaGeCK Score 1.41e-07
- KARS1 (lysyl-tRNA synthetase 1): MaGeCK Score 2.22e-07
- BCL2 (BCL2 apoptosis regulator): MaGeCK Score 2.26e-07
- MRPS24 (mitochondrial ribosomal protein S24): MaGeCK Score 2.34e-07
- TAFAZZIN (tafazzin, phospholipid-lysophospholipid transacylase): MaGeCK Score 2.51e-07
- UQCRC2 (ubiquinol-cytochrome c reductase core protein 2): MaGeCK Score 3.66e-07
- MRPS15 (mitochondrial ribosomal protein S15): MaGeCK Score 4.61e-07
- POLRMT (RNA polymerase mitochondrial): MaGeCK Score 5.07e-07
- IBA57 (iron-sulfur cluster assembly factor IBA57): MaGeCK Score 5.79e-07
- ISCU (iron-sulfur cluster assembly enzyme): MaGeCK Score 1.1e-06
- AARS2 (alanyl-tRNA synthetase 2, mitochondrial): MaGeCK Score 1.15e-06
- FECH (ferrochelatase): MaGeCK Score 1.18e-06
- LIAS (lipoic acid synthetase): MaGeCK Score 1.39e-06
- MTCH2 (mitochondrial carrier 2): MaGeCK Score 1.39e-06
- FPGS (folylpolyglutamate synthase): MaGeCK Score 1.4e-06
- DNA2 (DNA replication helicase/nuclease 2): MaGeCK Score 1.63e-06
- CPOX (coproporphyrinogen oxidase): MaGeCK Score 2.12e-06
- MARS2 (methionyl-tRNA synthetase 2, mitochondrial): MaGeCK Score 2.12e-06
- MRPL13 (mitochondrial ribosomal protein L13): MaGeCK Score 2.14e-06
- FARS2 (phenylalanyl-tRNA synthetase 2, mitochondrial): MaGeCK Score 2.14e-06
- DLST (dihydrolipoamide S-succinyltransferase): MaGeCK Score 2.2e-06
- DTYMK (deoxythymidylate kinase): MaGeCK Score 2.47e-06
- TIMM44 (translocase of inner mitochondrial membrane 44): MaGeCK Score 2.75e-06
- TARS2 (threonyl-tRNA synthetase 2, mitochondrial): MaGeCK Score 2.81e-06
- ALAS1 (5'-aminolevulinate synthase 1): MaGeCK Score 2.84e-06
- PMPCA (peptidase, mitochondrial processing subunit alpha): MaGeCK Score 2.96e-06
- TKT (transketolase): MaGeCK Score 3.57e-06
- MRPS35 (mitochondrial ribosomal protein S35): MaGeCK Score 4.08e-06
- YARS2 (tyrosyl-tRNA synthetase 2): MaGeCK Score 4.16e-06
- NDUFA13 (NADH:ubiquinone oxidoreductase subunit A13): MaGeCK Score 6.01e-06
- DNAJA3 (DnaJ heat shock protein family (Hsp40) member A3): MaGeCK Score 7.33e-06
- MTHFD1L (methylenetetrahydrofolate dehydrogenase (NADP+ dependent) 1 like): MaGeCK Score 7.37e-06
- MRPS14 (mitochondrial ribosomal protein S14): MaGeCK Score 7.53e-06
- MTHFD1 (methylenetetrahydrofolate dehydrogenase, cyclohydrolase and formyltetrahydrofolate synthetase 1): MaGeCK Score 8.76e-06
- NFS1 (NFS1 cysteine desulfurase): MaGeCK Score 9.18e-06
- GRPEL1 (GrpE like 1, mitochondrial): MaGeCK Score 1.05e-05
- MRPL20 (mitochondrial ribosomal protein L20): MaGeCK Score 1.07e-05
- COQ5 (coenzyme Q5, methyltransferase): MaGeCK Score 1.08e-05
- MRPL4 (mitochondrial ribosomal protein L4): MaGeCK Score 1.14e-05
- ACLY (ATP citrate lyase): MaGeCK Score 1.18e-05
- TIMM22 (translocase of inner mitochondrial membrane 22): MaGeCK Score 1.34e-05
- CARS2 (cysteinyl-tRNA synthetase 2, mitochondrial): MaGeCK Score 1.34e-05
- COX4I1 (cytochrome c oxidase subunit 4I1): MaGeCK Score 1.4e-05
- LARS2 (leucyl-tRNA synthetase 2, mitochondrial): MaGeCK Score 1.44e-05
- MRPL53 (mitochondrial ribosomal protein L53): MaGeCK Score 1.52e-05
- MIPEP (mitochondrial intermediate peptidase): MaGeCK Score 1.63e-05
- ROMO1 (reactive oxygen species modulator 1): MaGeCK Score 1.63e-05
- EARS2 (glutamyl-tRNA synthetase 2, mitochondrial): MaGeCK Score 1.65e-05
- PGS1 (phosphatidylglycerophosphate synthase 1): MaGeCK Score 1.75e-05
- PMPCB (peptidase, mitochondrial processing subunit beta): MaGeCK Score 2.06e-05
- HSPA9 (heat shock protein family A (Hsp70) member 9): MaGeCK Score 2.06e-05
- TUFM (Tu translation elongation factor, mitochondrial): MaGeCK Score 2.16e-05
- RPIA (ribose 5-phosphate isomerase A): MaGeCK Score 2.5e-05
- DAP3 (death associated protein 3): MaGeCK Score 2.53e-05
- ATP5F1D (ATP synthase F1 subunit delta): MaGeCK Score 2.56e-05
- MRPL11 (mitochondrial ribosomal protein L11): MaGeCK Score 2.59e-05
- HSCB (HscB mitochondrial iron-sulfur cluster cochaperone): MaGeCK Score 2.86e-05
- DNAJC11 (DnaJ heat shock protein family (Hsp40) member C11): MaGeCK Score 2.96e-05
- GPX4 (glutathione peroxidase 4): MaGeCK Score 3.19e-05
- GARS1 (glycyl-tRNA synthetase 1): MaGeCK Score 3.28e-05
- FLAD1 (flavin adenine dinucleotide synthetase 1): MaGeCK Score 3.39e-05
- MRPL37 (mitochondrial ribosomal protein L37): MaGeCK Score 3.73e-05
- POLG (DNA polymerase gamma, catalytic subunit): MaGeCK Score 4.05e-05
- MRPL9 (mitochondrial ribosomal protein L9): MaGeCK Score 4.19e-05
- SDHB (succinate dehydrogenase complex iron sulfur subunit B): MaGeCK Score 4.19e-05
- LONP1 (lon peptidase 1, mitochondrial): MaGeCK Score 4.2e-05
- DARS2 (aspartyl-tRNA synthetase 2, mitochondrial): MaGeCK Score 4.54e-05
- GUK1 (guanylate kinase 1): MaGeCK Score 4.91e-05
- RCC1L (RCC1 like): MaGeCK Score 4.92e-05
- MRPS23 (mitochondrial ribosomal protein S23): MaGeCK Score 4.93e-05
- COQ6 (coenzyme Q6, monooxygenase): MaGeCK Score 4.98e-05
- MIMS1 (mitochondrial inner membrane structural 1): MaGeCK Score 5.22e-05
- TWNK (twinkle mtDNA helicase): MaGeCK Score 5.29e-05
- MRPL28 (mitochondrial ribosomal protein L28): MaGeCK Score 5.33e-05
- RPUSD4 (RNA pseudouridine synthase D4): MaGeCK Score 5.96e-05
- BCS1L (BCS1 ubiquinol-cytochrome c reductase complex chaperone): MaGeCK Score 6.05e-05
- PDSS2 (decaprenyl diphosphate synthase subunit 2): MaGeCK Score 6.46e-05
- DDX28 (DEAD-box helicase 28): MaGeCK Score 6.59e-05
- IARS2 (isoleucyl-tRNA synthetase 2, mitochondrial): MaGeCK Score 6.95e-05
- GFM2 (GTP dependent ribosome recycling factor mitochondrial GFM2): MaGeCK Score 7.17e-05
- COX15 (cytochrome c oxidase assembly factor COX15): MaGeCK Score 8.03e-05
- ABCB7 (ATP binding cassette subfamily B member 7): MaGeCK Score 8.16e-05
- COQ2 (coenzyme Q2, polyprenyltransferase): MaGeCK Score 8.17e-05
- MRPL18 (mitochondrial ribosomal protein L18): MaGeCK Score 8.35e-05
- MRPL44 (mitochondrial ribosomal protein L44): MaGeCK Score 8.5e-05
- DNLZ (DNL-type zinc finger): MaGeCK Score 9.17e-05
- ACO2 (aconitase 2): MaGeCK Score 9.21e-05
- TSFM (Ts translation elongation factor, mitochondrial): MaGeCK Score 9.38e-05
- MRPS27 (mitochondrial ribosomal protein S27): MaGeCK Score 9.73e-05
- RARS1 (arginyl-tRNA synthetase 1): MaGeCK Score 9.83e-05
- RARS2 (arginyl-tRNA synthetase 2, mitochondrial): MaGeCK Score 0.000105
- COX5B (cytochrome c oxidase subunit 5B): MaGeCK Score 0.000106
- MDH2 (malate dehydrogenase 2): MaGeCK Score 0.00011
- SCO2 (synthesis of cytochrome C oxidase 2): MaGeCK Score 0.000111
- SAMM50 (SAMM50 sorting and assembly machinery component): MaGeCK Score 0.000113
- GFER (growth factor, augmenter of liver regeneration): MaGeCK Score 0.000116
- TRIAP1 (TP53 regulated inhibitor of apoptosis 1): MaGeCK Score 0.000127
- LIPT1 (lipoyltransferase 1): MaGeCK Score 0.000135
- THG1L (tRNA-histidine guanylyltransferase 1 like): MaGeCK Score 0.000138
- PHB2 (prohibitin 2): MaGeCK Score 0.000139
- COASY (Coenzyme A synthase): MaGeCK Score 0.000144
- SOD1 (superoxide dismutase 1): MaGeCK Score 0.000149
- MRPS26 (mitochondrial ribosomal protein S26): MaGeCK Score 0.000152
- ARL2 (ARF like GTPase 2): MaGeCK Score 0.000157
- DNM1L (dynamin 1L): MaGeCK Score 0.000158
- PTCD3 (pentatricopeptide repeat domain 3): MaGeCK Score 0.00016
- OGDH (oxoglutarate dehydrogenase): MaGeCK Score 0.000163
- OXLD1 (oxidoreductase like domain containing 1): MaGeCK Score 0.000168
- GTPBP3 (GTP binding protein 3, mitochondrial): MaGeCK Score 0.000184
- PARS2 (prolyl-tRNA synthetase 2, mitochondrial): MaGeCK Score 0.000189
- GTPBP10 (GTP binding protein 10): MaGeCK Score 0.000202
- TRUB2 (TruB pseudouridine synthase family member 2): MaGeCK Score 0.000257
- NARS2 (asparaginyl-tRNA synthetase 2, mitochondrial): MaGeCK Score 0.000268
- BLTP2 (bridge-like lipid transfer protein family member 2): MaGeCK Score 0.000269
- MFN2 (mitofusin 2): MaGeCK Score 0.000292
- MRPS11 (mitochondrial ribosomal protein S11): MaGeCK Score 0.000309
- OXA1L (OXA1L mitochondrial inner membrane insertase): MaGeCK Score 0.000317
- TIMM50 (translocase of inner mitochondrial membrane 50): MaGeCK Score 0.000319
- SOD2 (superoxide dismutase 2): MaGeCK Score 0.000326
- VARS2 (valyl-tRNA synthetase 2, mitochondrial): MaGeCK Score 0.000334
- DUT (deoxyuridine triphosphatase): MaGeCK Score 0.000358
- PNPT1 (polyribonucleotide nucleotidyltransferase 1): MaGeCK Score 0.000367
- HSD17B10 (hydroxysteroid 17-beta dehydrogenase 10): MaGeCK Score 0.000376
- COQ4 (coenzyme Q4): MaGeCK Score 0.000378
- MRPL43 (mitochondrial ribosomal protein L43): MaGeCK Score 0.000379
- SPTLC2 (serine palmitoyltransferase long chain base subunit 2): MaGeCK Score 0.000394
- MTFMT (mitochondrial methionyl-tRNA formyltransferase): MaGeCK Score 0.000397
- TIMM29 (translocase of inner mitochondrial membrane 29): MaGeCK Score 0.000413
- SUPV3L1 (Suv3 like RNA helicase): MaGeCK Score 0.000419
- MRPL16 (mitochondrial ribosomal protein L16): MaGeCK Score 0.000423
- MRPS2 (mitochondrial ribosomal protein S2): MaGeCK Score 0.000436
- PRELID3B (PRELI domain containing 3B): MaGeCK Score 0.000443
- MICOS13 (mitochondrial contact site and cristae organizing system subunit 13): MaGeCK Score 0.000453
- SLC25A26 (solute carrier family 25 member 26): MaGeCK Score 0.000453
- CYB5B (cytochrome b5 type B): MaGeCK Score 0.000461
- MRPL34 (mitochondrial ribosomal protein L34): MaGeCK Score 0.000486
- EEFSEC (eukaryotic elongation factor, selenocysteine-tRNA specific): MaGeCK Score 0.000498
- CYC1 (cytochrome c1): MaGeCK Score 0.000518
- AHCYL1 (adenosylhomocysteinase like 1): MaGeCK Score 0.000589
- HMBS (hydroxymethylbilane synthase): MaGeCK Score 0.000604
- SECISBP2 (SECIS binding protein 2): MaGeCK Score 0.000624

Screen: Cell-essential genes in OCI-AML-2
Cells: OCI-AML-2 (Acute Myeloid Leukemia Cell Line)
Setup: Timecourse, 17 Days
Phenotype: cell proliferation
